CLMP
Homo sapiens, Harmonizome dataset LINCS L1000 CMAP CRISPR Knockout Consensus Signatures

CXADR like membrane protein (NCBI Entrez Gene Database, 79827)

Link: https://ncbi.nlm.nih.gov/gene/79827
Set type: gene perturbation
Association: gene-gene associations by differential expression of gene A following perturbation of gene B
Measurement: gene expression by L1000 assay

Increased expression (249):
C7, TGM2, MYH11, GRB14, ALCAM, BRCA1, RGS5, HERPUD1, PLK1, TBL1X, JADE2, FLNA, SCNN1A, NELL2, RPS4Y1, SLC39A8, COL4A3, STXBP2, RAPSN, CD93, WASHC4, MYO5C, ARNT2, PEG3, SFRP1,
MAT2A, LRRFIP1, PTK2, NR2F2, NDN, CDC20, SRC, CES1, CSGALNACT1, MPO, CTSC, AMIGO2, PACSIN3, PLN, OSBPL10, NID1, KIF14, CNN1, INSR, AGR2, ALDH1A2, TFF1, ESR1, GOLGA8A, HYOU1,
PRKACB, OLFM1, EPCAM, PSCA, SLC19A2, DHTKD1, NRGN, TMEM204, CST3, CIRBP, GLG1, SLC47A1, TMX4, PBX1, HNRNPA3, NR4A2, DPYSL3, RASSF2, HS2ST1, FARP1, USP13, ANO1, TNS1, PTGIS, JPT2,
AHSP, FADS1, BEX1, HLA-DPA1, PAN2, CCNA2, AKAP8, ASPN, CPT1A, CD52, HEY1, POLG2, MGP, USP7, BCLAF1, ECPAS, SLC22A4, SEC62, HGSNAT, PROM1, ISYNA1, SOBP, CYFIP2, CARMIL1, CHD9,
ZCCHC14, LXN, ZNF331, SLC23A2, HELLS, FGFR1, CHGB, LRP5, ADCY1, SPARC, KRT18, PDE2A, SORBS2, PON3, GREM1, ADAMTSL3, NCOA3, KANK2, MCF2L, FBP1, ID1, COL4A6, EIF4G1, NACC2, FUBP1,
CHD4, CPS1, CXCL12, SLC6A8, DHRS3, NINL, ANXA6, LPP, USP22, PRKCB, VCAN, SPAG5, NASP, TSPYL5, ZBED1, SERPINA1, MTMR11, PDE8B, THOC2, TBC1D1, ASAP1, HNRNPM, NUDT9, ATP1B3, MYH10,
AOC3, IRF8, GNPTAB, IL27RA, PCSK1N, LONP2, PDIA3, NCAPH, CDS2, FAM120A, MBNL1, FASN, ARG2, HLA-DQA1, CYP4B1, SERINC5, ZNF185, WWP2, MSX1, SFPQ, FILIP1L, RNF130, VWF, NR4A1, CCL19,
ADCY3, CSNK2A1, A2M, EEF1A2, MKNK2, TFPI2, CX3CL1, SPOCK1, TSPYL4, RNF138, TCOF1, HNRNPA1, TBC1D9, PGAP6, ADGRG6, PODXL, NDNF, CYP2B6, SYK, LSM5, PTGER3, KMT2A, GREB1, PLEKHA5, NELL1,
NANS, IMMT, LIG1, MYBL2, NME4, SMARCA1, IARS2, SULT1A1, ZFHX3, UGT2B28, TRIM14, PNPLA6, ITPR3, HPD, NUP93, NFIB, DLK1, ADISSP, CTNNAL1, PTBP1, SEC63, HGD, HLA-DMB, CCN2, LIMCH1,
EIF5B, TGFB1I1, TSPAN13, ESD, ESRP2, CDH3, ACAT2, BLTP2, EDNRA, PSD3, HOXC6, ELAPOR1, PIK3CD, LAMP1, ZMYND8, ESYT1, HSP90B1, TIA1, QPCT, ETS1, KCNJ16, WFDC2, SOX2, SOX12

Decreased expression (249):
TIMM22 CHI3L1 ASS1 S100A8 S100A9 FABP5 RTN2 PI3 CRYAB AKR1C3 CXCL8 F2RL1 H2BC12 KLK11 KLK10 DOK5 STC2 SFN NAV3 ZIC1 SSBP2 CCL20 TUBB2A KLK5 TNFSF10
CD69 KLK6 MYBPC1 HTRA1 TM4SF1 H2AC6 KRT14 FXYD3 LOXL1 CA12 ALDH7A1 HPGDS KRT16 RELB KLK7 ALOX5 AKR1B10 NAMPT S100A14 SLC1A3 PITX3 H1-2 TNNT1 COMMD3 KRT23
RNASE1 EMP1 TRIM29 CPSF4 DRC9 LGALS4 ASNS DSP CXCL10 PERP RCAN1 PHLDA2 KRT17 ADAMTS5 SLN FAM30A CLIC5 ALOX5AP SCGB2A2 BAMBI CHAC1 IL1RN COLEC12 CSRP3 JUNB
KLK8 SPON2 XIC KRT6A HILPDA TBC1D31 ATF3 BBOX1 ADM FIS1 CLTB MPC2 ACSL4 PTGS2 PTK2B TNFRSF12A PLK2 LOX CRABP2 ITM2A ETHE1 ARHGEF12 IL32 TAGLN2 H2BC5
ATP6V1F KRT10 TFDP2 PGGHG GJA1 CX3CR1 RP2 DEPP1 EVI2A CEBPG CD59 DUSP14 GATA6 ATP5MF ERAP2 CCNG2 CP MORC4 SPRR1B GPR88 CALML3 TDO2 WT1 TSPO CEMIP
FST GFAP CORO2B VSIG4 NREP NPRL2 CXCL5 P3H2 FPR1 TTN TSPAN8 SLC26A3 LY96 SPRR1A CTSD ADH5 ITGAM EFNB2 PDE4DIP CD58 GRB7 MYB AK1 CKM CRCT1
TNFAIP6 SDHAF3 DEFB1 SMYD3 PTP4A3 PSTPIP2 IRF1 AOC1 MYL1 SULT1C2 SSX1 SERPINB1 DCTN3 KRT6B CHRNA1 KLHL41 LYPD1 IFI44L RNPS1 PCK1 MYL11 IKZF1 SOD2 FCGR3B SERPINB2
CDKN2A PPL ZNF395 TRAPPC6A NUPR1 TMEM147 KAZN POLR2J2 RALA RHOBTB3 IFI6 HMOX1 CYB5A IFITM2 MCTP1 NRCAM GLCE KLF4 ADO PPIC LIN37 CXCL11 PDLIM1 PLA2G2A SAR1B
DSG3 CLEC3B REXO2 GADD45A BLVRB PTPN7 FOXD1 SH3BGR FEM1C NOTCH1 H2BC9 WDR41 ATP6V1E1 ACLY CLEC2B DIRAS2 OLFML2A CXCL3 CYREN LAD1 TMEM45A FGFR4 CRIPT LRRC17 FOLR1
PTN C1QTNF3 EMX2 EREG BMI1 MINDY3 RRAS SLPI TMEM14A IL1R2 TPSAB1 POLR2J TSPAN7 BEX3 ADA RGS2 GSTA4 NECTIN3 CTSK SLC25A16 ANGPT1 TGM1 PCOLCE2 SPRY2
